Organism: Homo sapiens
Source: CM4AI KOLF21J CRISPRi Gene Perturbation Atlas, Harmonizome

Up-regulated genes (235):
ABI3BP, ACAD8, ACR, ADAM2, AGBL3, AGL, AKR7A2, ALG10B, AMER2, ANKDD1A, ANKRD63, ARFGEF2, ARHGDIB, ARID1B, ARL13A, ARMCX2, ASTL, ATG5, ATP10B, ATP13A4, AWAT2, BCL2L15, BEX3, BHLHA9, BIK,
BTBD10, BTN2A2, C1D, C1QTNF12, C1QTNF9B, C22orf31, C5orf52, CAMTA1, CAPZB, CASP4, CCDC195, CCDC78, CCL25, CCNK, CD58, CD8A, CDC20B, CDK13, CDKN1A, CFAP126, CFAP61, CFH, CHCT1, CHLSN, CLDN2,
CLIC3, CLP1, CNR2, COL20A1, COPG1, CRTAP, CSRNP2, CST1, CST3, CTAGE4, CTAGE9, CXCL2, CXCR2, CXCR6, CYRIA, DAND5, DAO, DKC1, DMRTC1, DMTN, DOCK7, DRC1, DRC5, DRD4, DSG3,
DUOXA1, EFCAB3, EFS, ELK4, ELL3, ELOA, ERVFRD-1, ERVW-1, EZHIP, FAM216B, FBXL22, FER1L6, FGF4, FNDC11, FOXN4, FOXP3, FSHR, GABRA1, GATA3, GATA4, GCM1, GCM2, GJB1, GLOD5, GNA13,
GPR119, GPR179, GPR61, GPR65, GSTA1, GSTT2, GZMM, H2AC18, H3C3, HEATR9, HLA-DRB5, HMGCLL1, HNF4G, HRG, HSPB1, IFITM10, IGFL4, IKBKB, IL40, INMT, IRX1, IST1, ITGA8, ITGAV, ITGB2,
ITGB7, ITGBL1, ITIH1, KASH5, KCNA6, KIF4B, KRTAP13-4, KRTAP5-7, LANCL3, LEF1, LIPK, LKAAEAR1, MAGIX, MEIG1, METTL21A, MILR1, MIOX, MLC1, MORC1, MRPL37, MRPS18A, MUC20, MUC22, MYEOV, MYOZ2,
MYPN, NKX6-2, ODF1, OOSP3, OR2A5, OR52P1, OSR2, P2RX2, PABPC1L2B, PADI1, PAX4, PAX8, PCDHGA9, PCDHGC4, PEBP4, PMP2, PNLIPRP1, PNMA6F, PNOC, POMGNT1, PPP1R14D, PPP2R5C, PPP4R3A, PRAP1, PROZ,
PRR3, PRRT1B, PRTN3, PSMA1, PTGDR2, PTGFR, RAB4A, RASA4, RHAG, RSPH10B, SAP30L, SCN3A, SELE, SELENOO, SERPINB8, SGCB, SIAH3, SLC19A3, SLC22A10, SLC34A3, SLC39A4, SLC9A3, SLITRK2, SNAPIN, SPAG8,
SPATA31G1, SPDYC, SPX, SRL, STMN4, STUM, TBX15, TBX21, TDRD10, TECRL, TEKT5, TMEM130, TMEM182, TMIGD1, TNFRSF13B, TPBGL, TPPP3, TRIM7, TRIM75, TSGA13, TSPEAR, TSPYL6, TSSK4, UBALD2, UGT2A3,
UTS2R, VLDLR, WEE2, WFDC10A, XKRX, ZAR1, ZAR1L, ZC3H11B, ZNF185, ZNF467

Silenced gene: NKX6-3
